Gene set: GSE152441,GSE152442 1 V 5 FOLIC ACID HUMAN
Species: Homo sapiens
Database: Enrichr library RummaGEO DrugPerturbations 2025
Study: GSE152441, GSE152442
Set type: genes differentially expressed after treatment with a drug or compound
Resource: https://rummageo.com/

Up-regulated or higher (922):
AAK1 ABCA3 ABCA7 ABCD1 ABHD17C ABHD8 ABR ABTB3 ACACB ACOT9 ACYP2 ADA2 ADAMTS9 ADAMTSL4 ADAP1 ADGRA2 ADRB2 AFF1 AFF2 AGA AGAP3 AGTPBP1 AGTRAP AHNAK AK2
AKNA ALDH3B1 ALDH9A1 ALOX12B ALOX5AP AMDHD1 AMH ANKLE1 ANKRD44 ANPEP ANXA2 ANXA5 ANXA6 AP1S2 AP5B1 APLP2 APMAP APOBEC3B APOC2 ARAP3 ARFGEF3 ARHGAP17 ARHGAP26 ARHGAP30 ARHGAP4
ARHGAP45 ARHGEF10 ARHGEF10L ARHGEF18 ARHGEF2 ARHGEF25 ARHGEF40 ARHGEF7 ARID3A ARID5A ARL3 ARL8B ARPC5 ARRDC1 ARX ASCL2 ASPHD1 ASRGL1 ATG3 ATOH8 ATP10D ATP6AP1 ATP6V0E2 ATXN1 AXIN2
AZU1 B4GALT5 BAG3 BASP1 BCL11B BCL2L11 BCL6 BCOR BCORL1 BEX2 BICDL1 BIK BLVRA BMF BMP8B BMPR1A BSDC1 C19orf38 C1orf162 C1orf198 C2CD2 C3orf18 C5orf63 C8G CAB39L
CALHM2 CAMK1 CAMKV CAP1 CAPN2 CASK CATSPER1 CBR1 CBX4 CBX7 CBX8 CCDC154 CCDC74A CCDC78 CCL5 CCN3 CCNA1 CCNB3 CCNO CD163L1 CD1D CD276 CD300C CD300LF CD4
CD69 CD82 CD93 CDA CDC25B CDC42EP3 CDK14 CDK20 CDK2AP2 CDK5RAP2 CDKN2A CDKN2B CDKN2D CDKN3 CDON CDR2 CDR2L CDYL2 CEBPA CEBPB CEBPE CEBPG CENPI CEP89 CERS1
CES1 CGNL1 CHERP CHKA CHMP1B CHMP4B CHST1 CHST2 CHSY1 CIC CITED2 CITED4 CKAP4 CLASP1 CLCF1 CLCN5 CLEC12A CLEC12B CLEC1B CLEC2A CLSTN1 CLTA CLU CMTM7 CNFN
CNN2 CNNM4 CNPY4 CNTNAP4 COL4A2 COL7A1 COL9A2 COMMD3-BMI1 CORO2A COX8C CPVL CR1 CRACDL CRYBG1 CSF3R CSGALNACT2 CSRNP1 CST7 CSTA CTNNAL1 CTSA CTSG CTSZ CUEDC1 CUZD1
CXCL16 CXCR4 CYP2E1 CYP46A1 CYP4V2 CYRIA CYS1 CYTH2 CYTH3 DBI DCBLD2 DCST2 DCSTAMP DENND1A DENND2D DGKD DGKG DGKH DHDDS DHRS12 DIRAS1 DISP3 DKKL1 DLK1 DLL1
DLX1 DMWD DMXL2 DNAH6 DNAJC15 DNMT1 DOCK10 DOCK9 DOK3 DOP1B DPYD DPYSL3 DYNC1I2 DYNLT3 DYSF E2F2 E2F8 EBF3 ECE1 ECM1 EDEM1 EDEM2 EEPD1 EFR3B EGFL7
EGLN1 EIF4E3 EIF5A2 ELANE ELF4 ELOVL3 EMILIN2 EML6 ENC1 ENOX2 EPAS1 EPG5 EPHX1 EPOR EPS15L1 ERFE ERLIN1 ETV5 EVI2B EVI5L EXO5 EZR F8A1 FA2H FABP6
FAM124A FAM20C FAM24B FBXL16 FBXO25 FCER1G FCER2 FCGR2A FCGR2B FCGRT FCN1 FECH FGR FLNA FLVCR2 FNDC10 FNDC3B FNIP2 FOSL2 FOXC1 FOXD1 FOXF1 FRMD3 FUCA1 FUCA2
FUT7 FZD1 GAA GABPB2 GAK GALE GALNS GALNT14 GALNT2 GALNT6 GALP GAS7 GCHFR GCLC GFPT1 GLB1 GLCCI1 GLIPR2 GLIS2 GLMN GLMP GLUL GLYAT GM2A GNS
GOLGA8O GOLM1 GPC1 GPNMB GPR153 GPR157 GPR176 GPR27 GPRIN3 GRAMD1B GRIN2D GRIPAP1 GRK3 GRK5 GSR H1-10 H2AC25 H6PD HAAO HADHA HAT1 HAUS8 HBEGF HCLS1 HECA
HEG1 HELZ2 HENMT1 HES6 HIP1 HIPK1 HMG20B HMGB2 HMGN2 HOMER3 HPSE HRH2 HS1BP3 HS3ST2 HSDL1 HSPA1A HTATIP2 IAH1 ID2 IDH1 IER5L IFFO2 IGF2R IGFBP7 IGSF3
IKBKG IKZF1 IL10RA IL10RB IL17RA IL31RA IL32 IL4R IL6R IMPA2 IMPACT INAVA INKA2 INSIG1 INSM1 IQGAP1 IQSEC2 IRF2BP2 IRF3 IRF5 IRF7 IRF8 IRS1 IRS2 ITGA5
ITGA6 ITGAL ITGAX ITPKA ITPR3 ITPRIP ITSN1 JAZF1 KBTBD11 KCNAB2 KCNG1 KCNH8 KCNN2 KCNQ1 KCTD7 KIAA0513 KIF16B KIF17 KIF1B KIF22 KIF2C KIF3B KIF4A KLF2 KLF4
KLF7 KLHL35 KREMEN1 LAMC1 LAMP5 LASP1 LATS2 LFNG LGALS12 LGALS3 LHX2 LILRA1 LILRA2 LILRA6 LILRB1 LMNA LMO7 LONRF3 LPXN LRCH1 LRFN3 LRP3 LRPAP1 LRRFIP1 LY75-CD302
LYG1 LYST LYZ MAD1L1 MAGED1 MAMLD1 MAN2B1 MAN2B2 MANBA MAP3K21 MAP3K5 MAP7D3 MAPK14 MAPK8IP2 MAPKAPK2 MARCHF9 MARCO MAST3 MAVS MBNL1 MBTPS1 MCM6 MCTP1 MCUB MDGA1
MEF2A MEGF9 MEIS1 MERTK METRN MEX3D MFSD2A MFSD6 MGAT5 MGLL MGST1 MGST3 MICALL2 MKNK2 MKRN1 MMP28 MNDA MOSPD3 MPC1 MPG MPP7 MPZ MPZL1 MRC2 MSL3B
MSRB3 MTARC2 MTCL2 MTM1 MUSK MVB12B MX2 MYCBP2 MYDGF MYH9 MYLIP MYO10 MYO1F MYO5A MYRF NAAA NACC2 NAGK NAV2 NBPF1 NBPF12 NBPF19 NBPF3 NBPF8 NCAM1
NCAPG2 NCEH1 NCF1 NCK2 NCOA1 NDRG1 NEDD4L NEK3 NEO1 NEURL1B NFAM1 NFATC2IP NHERF1 NHSL2 NKG7 NLRP3 NMT2 NNT NONO NPAS1 NPC1 NPDC1 NPTN NPTX2 NPTXR
NQO1 NR2F1 NR2F2 NR3C1 NSD2 NSUN5 NT5DC3 NUDT16 NUDT19 NXN NXPE3 NXPH4 OASL OAT OCRL ODAD2 OPLAH OSBPL2 OSBPL5 OTULINL OXER1 P2RX7 P4HB PABIR2 PABIR3
PAG1 PALM2AKAP2 PALM3 PANK2 PAPLN PAPSS1 PAX5 PBXIP1 PCBP3 PCBP4 PCDHA4 PCNX1 PCSK5 PDE8A PDPK1 PEAK1 PER3 PHACTR3 PHLDA2 PIGU PIK3AP1 PIK3R3 PIKFYVE PIMREG PIP4K2C
PIP5K1C PITPNC1 PITPNM1 PITX1 PIWIL4 PLAU PLD2 PLEK PLEKHH3 PLPPR2 PLTP PLXNA3 PLXNC1 PNMA1 PODXL PODXL2 POLN POU4F1 PPARA PPARG PPARGC1A PPFIA1 PPFIBP2 PPM1B PPP1R12C
PPP1R14C PPP1R15A PPP1R21 PPP1R26 PPP1R27 PRAF2 PRDX2 PRKAR2A PRKCB PRKCSH PROK2 PRSS12 PRTN3 PRXL2B PTCH1 PTGER2 PTGER4 PTMS PTP4A2 PTPDC1 PTPRA PTPRE PTPRJ PTPRN2 PTX3
PXK PYGL QSOX1 RAB11FIP1 RAB20 RAB27A RAB31 RAB32 RAB44 RAB4B RAD23A RALGAPA2 RAP1GAP2 RAP2A RAPGEF1 RARG RASA3 RASAL3 RASSF2 RASSF4 RBM38 RBM47 RBMS1 RCBTB1 RCBTB2
RCCD1 REL REPS2 RERE RETREG1 RGS12 RGS2 RHOU RIBC2 RIN1 RIPK3 RNASE2 RNASE3 RNASEH2A RNASET2 RNF130 RNF24 RNPEP RORB RPA3 RPS6KA2 RRAGC RRAS RRM2 RSPH14
RSPH3 RTL6 RTL8A RTL8C RTN4RL1 RTN4RL2 S100A10 S100A11 S100A4 S100A6 S100A8 SAMD1 SASH1 SAT2 SATB2 SCAMP2 SCD5 SCML1 SCO2 SCPEP1 SDC4 SDK1 SEC24D SEMA4A SEPTIN10
SEPTIN3 SERPINA1 SERPINB2 SERPINB8 SERTAD2 SETD7 SEZ6L2 SGK1 SGMS2 SH3BP5 SH3KBP1 SH3PXD2A SHANK1 SHC1 SHC3 SHCBP1 SHOX2 SIAE SIGLEC7 SIPA1L2 SIRPA SIRPB2 SIRPD SIRT2 SIRT7
SLC15A2 SLC1A4 SLC23A1 SLC25A12 SLC25A23 SLC25A46 SLC26A9 SLC35E1 SLC35F3 SLC37A2 SLC38A1 SLC41A1 SLC44A1 SLC66A3 SLC67A1 SLC6A6 SLC75A1 SLC9D1 SLCO3A1 SLCO4C1 SLFN11 SLFN13 SMAD3 SMAD7 SMARCD3
SMIM14 SMPDL3A SNN SNRPN SNTB1 SNTB2 SNX15 SNX30 SORCS2 SORL1 SOWAHC SOWAHD SOX13 SPATA12 SPC25 SPINT1 SPOCK1 SPON2 SPRY2 SPSB1 SPTAN1 SQOR SQSTM1 SRGAP2 SRGN
SRPX SSTR5 ST3GAL1 ST6GALNAC3 STAC STK35 STK39 STOX2 STX11 STX3 SUCNR1 SULT1A1 SUN1 SUN2 SV2B SYK SYNE3 TACC3 TAF1 TAX1BP1 TBC1D4 TBC1D8 TBC1D9 TBXA2R TDRD7
TDRKH TENT5A TENT5C TES TESK2 TEX2 TGFB1I1 TGFBR2 TGIF1 TGM5 THBD THEMIS2 TIMP2 TLR2 TLR4 TMEM121B TMEM132B TMEM164 TMEM216 TMEM243 TMEM255B TMEM38A TMEM42 TMOD2 TMSB10
TMSB4X TMTC2 TNFRSF12A TNFRSF14 TNFRSF19 TNFSF13B TNS3 TOMM7 TOX4 TP53I11 TP53INP2 TPBG TPM1 TPM3 TPP2 TPSAB1 TPST1 TRAK1 TRERF1 TRPM4 TSC22D3 TSHZ3 TSNAX TSPAN18 TSPAN2
TTC12 TTF2 TTYH3 TWSG1 TXNIP TXNRD3 TYROBP UACA UAP1L1 UBAC2 UBTD1 UBXN10 UNC13B UNC5C UQCC5 USP13 USP24 USP32 USP48 USP51 UXS1 VCL VIM VLDLR VRK3
VWA5A WAS WDR26 WDR7 WNT6 WWC3 YOD1 YPEL1 YPEL2 ZBTB7B ZC3H12A ZC3H13 ZCCHC24 ZDHHC18 ZEB2 ZFP92 ZMYND15 ZNF333 ZNF503 ZNF516 ZNF606 ZNF804A

Down-regulated or lower (797):
HAPLN1 EFNB3 CD84 CXXC5 OAS3 P3H3 STYK1 ZIM3 PCDH9 C3AR1 SYNGAP1 ZBTB24 GPR85 FOXL2NB CDCP1 CD34 ZNF823 GLI2 MICALL1 SLC35F2 NFE2 RPL7L1 MDFI ANO2 WT1
ZNF304 NOVA2 ATP9A DNMT3B LGR6 ZNF433 SLC27A2 KLF11 ATF6 EGFL7 MYLK4 PSTPIP2 TEC TMEM51 FAR2 BCCIP TOX CRMP1 AK4 SLC7A1 PPM1F CARD11 RSAD2 LAPTM4B CLDN7
RGS16 CDH4 MRM1 IKZF4 EEF2KMT TEAD4 WDR3 TESPA1 CHMP6 DSG2 TSR1 SLC2A5 RBM19 GSE1 SYNJ2 ECPAS TNS2 TGFBRAP1 BTBD3 GTF2IRD1 FLT1 TMEM97 IFT172 NME8 KIF7
RCL1 NRROS SERPINB6 CXXC1 SCO1 ZC4H2 ZNF467 COL23A1 UBASH3B BACE1 NAXD PTPRM TRIB1 HOXB5 HOXB4 DIO2 APOBEC3H MEF2C EPHX4 IL7R ATP5MC1 TAGAP AP3M2 STXBP6 PRMT3
SALL1 PRMT6 ALDH1A1 F2RL2 LOC102724560 BCAT1 HDAC4 HSPA9 AVPR1B MSI2 EMP1 AFMID DUSP9 ARRDC4 BEND5 ADCY6 PACS1 PHKA1 PARP14 ZBTB35 LMNB1 KLLN SELENOP NAT10 TRIM24
HPSE2 PAICS PKN3 RSAD1 SHF MACIR ADAMTS4 DOK5 BCL2L1 MLC1 HSD17B7 TRANK1 MED12L DLC1 LRP12 RAB15 TMEM200A TRUB2 SH3GL3 GATA2 RCN1 KANK4 KLHL6 ROBO4 RBPMS
GUCY1B1 PHACTR1 RPS10-NUDT3 ERG GPA33 COL6A1 PARP10 NRXN2 ENGASE SRSF5 ADAMTS3 DNAJC18 NEFM ZEB1 PLXNA2 CLEC9A ZNF587B CFAP263 NAT14 GALNT12 ARC B4GALNT4 BPIFB4 FAM234B AIG1
CIITA DCAF4 OLFM4 CD40 ANKRD18B NKX2-3 CCDC180 EGLN3 KCTD20 NFATC2 PLK2 LRIG3 PRR29 AUTS2 NCOA7 ARHGEF5 EMID1 ARMCX3 TMEM92 SPTBN1 SLC39A10 ANGPT2 E2F3 KLK1 GBP4
AMOTL1 KRT18 FZD6 SAMD14 TMEM217 FJX1 GPR174 CHRM3 CORIN TNS1 PCDHB13 LCK FGF6 ICOS NHERF2 CALCRL VNN2 ALS2CL RHOBTB3 DEPTOR FAM171B OCA2 ZMYND8 GPAT3 BPIFB3
MYOT CD38 GIMAP6 B4GALT2 SLC25A27 FUZ IPO8 IL33R CRISP3 ATP10A RIPK4 CSTF2T DOLPP1 TLCD5 HIC1 ADGRG5 ASNS HEYL F2RL1 PROB1 SYTL4 ABI3 FCHSD2 THTPA CACNB1
ZMAT3 CRACR2A GPD2 TEK GEMIN5 CCNB1IP1 AFDN SCRIB LTB GJA1 GFM1 GCSAML MRC1 CRISPLD1 VDAC1 PRKCH USP44 PDLIM1 SLC9A7 HECA PHLDA3 TSPAN7 CAPN15 SLC1A3 GIMAP8
MPP2 KAT2A PRDM16 ZMYND19 CD244 ST6GALNAC6 PLEKHA4 PFAS QRSL1 MYCBP2 ZNF792 OR2A42 SLC19A2 ETS2 STK32B NECAP1 BOC PTP4A3 F2R CDK6 HSPA4 EBI3 P3H2 DAB2IP MMP16
ATP6V0A1 LARS1 PTPN13 HOXA7 ACP3 LMX1B RIPOR2 INA EFNA5 CD7 ISYNA1 SLC35G1 TRIM58 ZNF160 ANK1 DAPK2 KCNJ4 SLC33A2 TNFRSF1A ITGA2B SLC52A3 ZIC2 DNAJC6 CARMIL2 GAD1
HTR1F IL2RB GDF15 SH3BP4 USP43 ZNF512B MMRN1 IRAG2 BDH2 GDAP1 TNNI3 POGLUT2 TIAM1 EVC TP53 MYCN LRRC32 ATP2C1 FREM1 CMPK2 KPNB1 PPCDC CHD7 FUOM SEPTIN11
SESN1 CAPN11 TTC7B TCN2 NES SEPTIN6 GSTM2 FOXL2 HPGD FKBP9 SPINT2 ENTREP3 TSTD2 PGBD4 SYTL1 LRP6 EXOC6B TP53I3 PLCXD1 ARMCX4 IL18RAP PLEKHG3 CAVIN1 STRADB PARD3
ERAP1 FYN MYC NFIB CES3 PALD1 ZNF521 SMAD6 MYO3B BACE2 KCTD15 LSG1 CERS4 MEGF6 ZC3H12C SPINK2 SMIM24 CAPN10 ITPRIPL1 HOXB9 ATP8B2 GRAPL PCDHGA11 PRKCQ CLIC5
METTL16 GATB ZNF385A UBE2G2 ATPAF1 OR2A7 HDAC9 TUBGCP4 RAB9B SH3PXD2B SIGIRR CXCL2 CD59 UBE2D2 ABCD4 DCUN1D4 CRYZ DHX33 CPED1 TMEM132E LRBA TCEAL9 AGPAT4 ERCC8 GRAP
NUP50 GP9 ALG1 AFF3 ACSM3 MTMR2 DDX19B ZNF488 SLC29A2 KBTBD13 DSC3 FAM171A1 TRIM15 PTGER3 FAM117A CLDN12 IKZF2 NTSR1 FKBP4 CABLES1 FRMD4B SLC46A3 SUSD1 BTN1A1 HSP90AB1
CTSW GALM TCF15 PSD3 RHAG DBNDD2 ZBTB16 SUSD6 ZFP2 GASK1B SCN9A KIT PPIL1 FASTKD2 PGGHG IL3RA PLEKHA5 NBDY CASKIN2 SEMA7A NDUFAF6 CDKAL1 KLHL23 LRRN2 ANGPTL6
GP1BA PIWIL3 FAM13A L3HYPDH ACE TMEM109 CD96 EIF4B ZFP36L1 USP54 OLFM1 MDN1 CLSTN3 CYB5D1 FBN1 PLD4 GNG4 ANKRD50 KIAA1217 FAM124B TBKBP1 HERC6 FZD8 E2F7 PLD6
LSAMP TIE1 NOP2 ELOVL6 TNFSF8 VPS52 MAP4K1 MYH10 MMP12 MRPS27 EHD2 PAQR3 ARHGAP20 TCF7L2 ZNF14 ASGR1 GJA5 TNFRSF8 UBASH3A MACROH2A1 STAT5B GGT5 STXBP5 SYNE1 MEX3B
SNX19 AKR1B1 PRPF38B SLC3A2 PTK2 LAMC3 HAPLN3 ZNF311 EXOSC2 ADH1C TM4SF1 CA2 BACH2 VEGFB FARP2 ATF4 MTMR1 ELL2 SLC12A6 NIP7 DCTN4 S100Z NKAIN2 PKP3 PRKX
C1RL KIF26A ZNF765 HIVEP3 PBX2 HSH2D KCP ERAP2 MTSS2 MLKL CSTPP1 IGLL1 PHB2 KIF13A ATP6V0A2 CMBL PIEZO2 ANKRD40 BIRC7 FRAS1 PTK7 SUSD3 PDE6G ZNF432 ZNF827
CTTNBP2 FAM86B1 SPATA31C2 ENTREP2 ADAMTS14 MTMR9 TXNDC15 STAT3 FCER1A ANGPT1 TMEM144 ABCB1 GPSM1 MBOAT2 PPP1R16B CACNA1D TFDP2 RIPK2 YBX3 NTRK3 CYP1B1 NLK KDM3B MARVELD1 SH2D2A
EML5 CLEC10A CD164 ACSL5 IVD IFI35 SLC39A14 DEPP1 ALDH5A1 KCNJ2 SLA2 SPRY1 SORT1 STON2 TRIM22 PRSS21 TARBP1 AFAP1L2 CYP26B1 TTC28 SEC14L3 CCL1 ARHGAP6 EPSTI1 EDA2R
ZNF395 TAL1 COL27A1 ZNF613 PTGER1 CD24 SPNS2 USP30 CCDC34 METAP1 CASS4 SRC PRSS57 LCLAT1 NEU3 GBP5 HLA-E ENPP4 FEV TECTA SAMSN1 NIPA1 SERTM2 RBM12 DDC
TRAF3IP2 ACTR3B KIAA0040 OPHN1 NPRL3 PELP1 APOBEC3G STARD13 FDXR PDGFC EPN2 TIMCC RRS1 TFCP2L1 WNT9B POLR1B TRIM10 MRPL11 CASKIN1 PDGFD SHISAL1 ITM2A LIN28B PRSS2 PIK3C2G
CD200 RYR2 TRIP6 LGALS3BP HOXB6 SOCS3 DRAM1 PFKM KCNK5 DYTN BCL9 IGF2BP2 CFH PRR5L ASB9 PABPC1L CXCL3 NCR1 CAVIN2 DENND5B EGFL8 CARMIL1 VOPP1 SLC40A1 MTNAP1
GALNT18 RAPGEF2 GIMAP7 ENOX1 ZNF607 WDR12 TM4SF18 LPIN3 ZNF813 TNFSF10 PLCH1 DUOX1 MCAT CCDC86 RHBDD3 SERPING1 TMEM80 ZNF552 LHFPL6 MBOAT1 IGSF10 SEPTIN2 ABCC4 ID3 CD81
FYB1 ASCC3 ZNF37A RAVER2 MTO1 FRMD4A NTS QPRT ZNF28 PDGFA RHOH PCDHB2 AMOT FAT4 HS3ST3A1 CREB5 HLF SLC7A6 CCND2 PRKD3 PELI1 SLC12A7 RBMS2 CCRL2 BLTP3A
KATNB1 SLC25A45 DCP1B FSD1 SRPRB CANT1 FOXA2 CD79A TPM2 HOMER2 SCARF1 RAPGEF3 RASGRP3 CASP10 ADAM28 ARHGAP22 PARP9 BTN3A3 CHST10 BTN3A1 GDF3 RTKN ZNF496 ZG16B MEIS2
FGFR4 PTGDR2 NFATC1 DBN1 NPAS3 LIN9 ARHGEF16 TMEM168 GPR17 MOGAT3 SEMA3A PGA4 CDC42BPG NYNRIN CD3E TNNT1 PEAR1 AKAP6 PLEKHA6 SPECC1 SCN3A LRRC27
